Organism: Homo sapiens
Source: Enrichr library LINCS L1000 Chem Pert
Set type: genes differentially expressed after treatment with a drug or compound
Resource: https://clue.io/

Up-regulated or higher (120):
- ABCA8 (ATP binding cassette subfamily A member 8)
- ABCB1 (ATP binding cassette subfamily B member 1)
- ADAM12 (ADAM metallopeptidase domain 12)
- ADD3 (adducin 3)
- ADH1B (alcohol dehydrogenase 1B (class I), beta polypeptide)
- AGT (angiotensinogen)
- AKR1B1 (aldo-keto reductase family 1 member B)
- AMFR (autocrine motility factor receptor)
- AOX1 (aldehyde oxidase 1)
- ASAP2 (ArfGAP with SH3 domain, ankyrin repeat and PH domain 2)
- ASPN (asporin)
- ASRGL1 (asparaginase and isoaspartyl peptidase 1)
- BAG1 (BAG cochaperone 1)
- BBLN (bublin coiled coil protein)
- BLNK (B cell linker)
- CCL5 (C-C motif chemokine ligand 5)
- CCN1 (cellular communication network factor 1)
- CCN2 (cellular communication network factor 2)
- CD302 (CD302 molecule)
- CD3E (CD3 epsilon subunit of T-cell receptor complex)
- CDKN1A (cyclin dependent kinase inhibitor 1A)
- CFI (complement factor I)
- CHRDL1 (chordin like 1)
- CPD (carboxypeptidase D)
- CPM (carboxypeptidase M)
- CRISP3 (cysteine rich secretory protein 3)
- CRISPLD2 (cysteine rich secretory protein LCCL domain containing 2)
- CXADR (CXADR cell adhesion molecule)
- CXCL8 (C-X-C motif chemokine ligand 8)
- CYBA (cytochrome b-245 alpha chain)
- DDAH1 (dimethylarginine dimethylaminohydrolase 1)
- DDX21 (DExD-box helicase 21)
- EGR1 (early growth response 1)
- ENPEP (glutamyl aminopeptidase)
- EPHX1 (epoxide hydrolase 1)
- F2R (coagulation factor II thrombin receptor)
- FHL1 (four and a half LIM domains 1)
- FMO2 (flavin containing dimethylaniline monoxygenase 2)
- FOLH1 (folate hydrolase 1)
- G0S2 (G0/G1 switch 2)
- GALNT12 (polypeptide N-acetylgalactosaminyltransferase 12)
- GOLGA8A (golgin A8 family member A)
- GOLGA8B (golgin A8 family member B)
- GPX1 (glutathione peroxidase 1)
- GRIA2 (glutamate ionotropic receptor AMPA type subunit 2)
- HERC5 (HECT and RLD domain containing E3 ubiquitin protein ligase 5)
- HLA-B (major histocompatibility complex, class I, B)
- HLA-C (major histocompatibility complex, class I, C)
- HLA-DQA1 (major histocompatibility complex, class II, DQ alpha 1)
- HLA-E (major histocompatibility complex, class I, E)
- HLA-F (major histocompatibility complex, class I, F)
- HLA-G (major histocompatibility complex, class I, G)
- HOMER2 (homer scaffold protein 2)
- HSD17B11 (hydroxysteroid 17-beta dehydrogenase 11)
- IDH2 (isocitrate dehydrogenase (NADP(+)) 2)
- IFI44 (interferon induced protein 44)
- IFITM1 (interferon induced transmembrane protein 1)
- IFITM2 (interferon induced transmembrane protein 2)
- IFITM3 (interferon induced transmembrane protein 3)
- IGFBP7 (insulin like growth factor binding protein 7)
- IKZF1 (IKAROS family zinc finger 1)
- ISYNA1 (inositol-3-phosphate synthase 1)
- ITGB5 (integrin subunit beta 5)
- ITPRID2 (ITPR interacting domain containing 2)
- LAMP3 (lysosome associated membrane protein 3)
- LOX (lysyl oxidase)
- LYN (LYN proto-oncogene, Src family tyrosine kinase)
- MAN1C1 (mannosidase alpha class 1C member 1)
- MAOA (monoamine oxidase A)
- MEIS2 (Meis homeobox 2)
- METRN (meteorin, glial cell differentiation regulator)
- MFAP3L (microfibril associated protein 3 like)
- MFAP5 (microfibril associated protein 5)
- MSN (moesin)
- MSX1 (msh homeobox 1)
- MT1E (metallothionein 1E)
- MX1 (MX dynamin like GTPase 1)
- MXI1 (MAX interactor 1, dimerization protein)
- MYLK (myosin light chain kinase)
- NID1 (nidogen 1)
- NKG7 (natural killer cell granule protein 7)
- NR4A2 (nuclear receptor subfamily 4 group A member 2)
- NRGN (neurogranin)
- OLFM4 (olfactomedin 4)
- OPHN1 (oligophrenin 1)
- PBLD (phenazine biosynthesis like protein domain containing)
- PCBP2 (poly(rC) binding protein 2)
- PDK4 (pyruvate dehydrogenase kinase 4)
- PECAM1 (platelet and endothelial cell adhesion molecule 1)
- PIH1D1 (PIH1 domain containing 1)
- PLA2G2A (phospholipase A2 group IIA)
- PLAAT4 (phospholipase A and acyltransferase 4)
- PLEKHB1 (pleckstrin homology domain containing B1)
- PLXNB1 (plexin B1)
- PTGS1 (prostaglandin-endoperoxide synthase 1)
- REG1A (regenerating family member 1 alpha)
- RGS4 (regulator of G protein signaling 4)
- RPS4Y1 (ribosomal protein S4 Y-linked 1)
- RSAD2 (radical S-adenosyl methionine domain containing 2)
- SALL1 (spalt like transcription factor 1)
- SAT1 (spermidine/spermine N1-acetyltransferase 1)
- SCD5 (stearoyl-CoA desaturase 5)
- SCGB2A1 (secretoglobin family 2A member 1)
- SEL1L3 (SEL1L family member 3)
- SERPING1 (serpin family G member 1)
- SLC3A1 (solute carrier family 3 member 1)
- SLC4A4 (solute carrier family 4 member 4)
- SPON1 (spondin 1)
- STC1 (stanniocalcin 1)
- TFPI2 (tissue factor pathway inhibitor 2)
- TGFA (transforming growth factor alpha)
- TNIK (TRAF2 and NCK interacting kinase)
- UBE2E3 (ubiquitin conjugating enzyme E2 E3)
- VCL (vinculin)
- VLDLR (very low density lipoprotein receptor)
- VTCN1 (V-set domain containing T cell activation inhibitor 1)
- WSB1 (WD repeat and SOCS box containing 1)
- XAF1 (XIAP associated factor 1)
- ZCCHC24 (zinc finger CCHC-type containing 24)
- ZNF264 (zinc finger protein 264)

Down-regulated or lower (59):
ADH5, ATP1B1, AURKA, BAMBI, BCL2A1, C2CD5, CACYBP, CALML3, CCNA2, CCNB2, CCNC, CD24, CDC123, CDC20, CEACAM5, CEP15, CRYBG1, DCK, DNAJB1, ELAVL1, G3BP1, GINS1, HEATR1, HMGCS1, HSPA8,
HSPH1, IGFBP4, IVNS1ABP, KRT15, KRT17, MAL, MARCKS, MREG, NOL11, NUP62, PCNA, PLPP3, PNP, POLE2, PSMB2, PSMD10, PSMG1, RAE1, SERPINB5, SLC2A1, SOX4, SRSF1, STIP1, TBL1XR1, TFB2M,
TIMM9, TM4SF1, TMEM176B, TNS3, TSKU, UBE2C, UBE2I, USP7, VGLL4

Gene list: LJP007 MCF7 24H-OTSSP167-0.12
